Organism: Rattus norvegicus
Source: Enrichr library DrugMatrix
Set type: genes differentially expressed in rat or human cells and tissues after a compound
Resource: https://ntp.niehs.nih.gov/drugmatrix/

Up-regulated or higher (376):
A2m, Aasdhppt, Abcb11, Acaa2, Acox1, Actr10, Adh1c, Adi1, Adora3, Adtrp, Auh, Ahcy, Ak2, Akr1c14, Akt1, Aldh6a1, Ankrd13a, Ankrd13c, Apoa2, Apoe, Araf, Arf4, Arl2bp, Arl8b, As3mt,
Asgr1, Asic3, Aspg, Tat, Atp1b1, Atp5f1a, Atp5f1c, Atp5mc2, Atp5mc3, Atp5mf, Atp6ap2, Banf1, Bcap31, Bckdhb, Bkgd, Btbd1, Bud31, C10h5orf15, C13h1orf115, C1s, C2, C3, C4bpa, C5l1, Ca3,
Calm2, Canx, Capn15, Cbs, Ccdc47, Ccl6, Cd63, Cd74, Cdc50a, Cdo1, Cdv3l1, Cela1, Cept1, Cert1, Cfi, Chchd3, Chmp6, Chpt1, Ciao2b, Cisd1, Cldn3, Clpx, Clta, Cltc, Cmpk1,
Cnot10, Comt, Copa, Cops2, Cops9, Cox5a, Cox7b, Cp, Cpne8, Cr1l, Creld2, Ctsf, Ctsl, Cul3, Cxcl1, Cxxc5, Cycs, Cyp3a23-3a1, Dapk1, Decr1, Dennd5a, Depp1, Dhtkd1, Diaph1, Dnpep,
Dpyd, Dstn, Dusp7, Ece1, Eci3, Ei24, Eif5b-ps1, Emc3, Enc1, Esd, Ethe1, F10, Faap24, Fahd2a, Fbxw5, Fgb, Fgf9, Fh, Fmo3, Fmo5, Fndc3a, Fndc3b, Fth1, Fyttd1, G3bp2,
Gabarap, Gckr, Gdi2, Ghdc, Gjb1, Glod5, Glul, Golga7, Gpat4, Gsta2, Gstm1, Gtf2h5, Hacl1, Hadh, Havcr1, HIAT1, Hibadh, Hmga2, Hmgn1, Hnrnpm, Hprt1, Hspa5, Hspe1, Ibsp, Icam1,
Il1rap, Immt, Inhbe, Insig2, Irak1, Isca2, Ivns1abp, Kcna2, Kctd6, Kdelr2, Krcc1, Kynu, Lage3, Lamp2, Lamtor2, Lcat, Ldha, Ldhal1, Lipc, LOC120102456, LOC679725, Lrpprc, Ltap1, Luc7l2, Lurap1l,
Lypla2, Man1a1, Marchf6, Mbl1, Mdh2, Mif, Mmp2, Mpnd, Mrfap1, Mrpl53, Mrps35, Mrps5, Mrps7, Mtarc2, Mxd4, Myh9, Myo1b, Napg, Ndfip1, Ndufa3, Ndufa5, Ndufb5, Ndufv2, Net1, Nfib,
Nherf1, Ninj1, Nipsnap3a, Nlgn2, Nme2, Nnt, Npm1, Nptxr, Nrbp2, Nudt4, Nupr1, Oaf, Orm1, Os9, P4hb, Pabir1, Pacc1, Park7, Pbld1, Pcbp1, Pdia3, Perp, Pfdn5, Pgam1, Pgap6,
Pgk1, Pgrmc1, Pgrmc2, Phb2, Pitpna, Plbd2, Plpbp, Plpp5, Plrg1, Pnpla2, Pnrc1, Pold4, Polg2, Pon2, Popdc2, Ppcs, Ppp1cb, Ppp1r3c, Prdx1, Prdx4, Prkag1, Prkar2a, Proc, Psma2, Psma5,
Psma6, Psmc1, Psme1, Ptpn11, Pxmp2, Rab29, Rab5if, Rab6a, Rack1, Rai14, Rbbp6, Rbis, Rbm39, Rbm8a, Rbp1, Rcl1, Retreg1, Rfk, RGD1564906, Rnase4, Rnasek, Rnf130, Rnpc3, Rpl10, Rpl10a,
Rpl12, Rpl23, Rpl6, Rps11, Rps19, Rps20, Rps6, Rps8, Rpsa, Rrp7a, S100a9, Sc5d, Sdcbp, Sdf4, Sdhd, Sds, Sec11a, Sec23b, Secisbp2l, Selenop, Sephs2, Serpina10, Serpina11, Serpina3m, Serpina3n,
Sert1, Sft2d2, Shfl, Shmt2, Skap2, Slc37a4, Slc38a2, Slc39a8, Slc40a1, Smad5, Smim14, Smpd1, Snrpel1, Snx3, Sod1, Spp2, Sqor, Srsf11, Ssna1, Ssr2, Ssr3, Stard7, Stat3, Sts, Stx18,
Sub1, Sult1a1, Sult1c2a, Sypl1, Tacr1, Tars1, Tbca, Tceal8, Tcp1, Tfrc, Tgoln2, Timm10, Timm23, Tm9sf2, Tmbim6, Tmed2, Tmed7, Tmed9, Tmem150a, Tmem176a, Tmem183a, Tmem38b, Tpt1, Tram1, Trappc13,
Trim5, Tsen34, Tspan12, Txn1, Uba2, Ube2b, Ube2g2, Ubl3, Uhrf2, Uqcrc2, Uqcrh, Vdac2, Vdac3, Vegfa, Vkorc1, Vmp1, Vps51, Wbp1l, Ybx3, Zc3h15-ps3, Zeb1, Zfand6, Zfhx4, Zfp260, Zfp36l1,
Zfp598

Down-regulated or lower (224):
Gch1 Pecr Eif3g Prph Gk Eif2s2 Azgp1 Prkd3 Atp5pb Polr2i Mgst1 Fasn Mat1a Sdf2l1 Hpn Tsku Pklr Pon1 Trappc6a Ndufb8 Cyp2a2 Cyp3a18 Apoc1 Rab11a Serpind1
Uox Resf1 Cisd3 RGD1565157 Tmem11 Naxe Cyp2c11 Stmp1 Ftcd Hsd17b6 Ang Baat Apoa5 Gnmt Fcgrt Cmbl Slc25a30 Nsdhl Furin Mtarc1 Pemt Tmem50a Sec11c Rps15 Msmo1
Nrep Pmvk Cox14 Gemin6 Nipsnap1 Ubl4a Fkbp11 Fabp1 Slc66a2 Slc22a7 Cavin3 Tsc22d1 Rarres2 Avpr1a Aox1 Cxcl12 Arfgef1 Sdc2 Osgin1 Itih3 Tmem126a Gnb1 Alb Ndufb11 Nr0b2
Pah Atp6v1c1 Cyp51 Acp3 Hao2 Prodh2 Apcs Hrg Sar1b Baz1b Acox2 Mgat4b Zfp638 Dnajc3 Sult1e1 Ehhadh Mvd Ccdc167 Cpb2 Hsd17b2 Pigr Acaa1b Hp Acly Akr1d1
Fads2 Mrpl16 Rida Grhpr Btf3 Fetub Ttn Cyp4f6 Hspa8 Bsg Serpina3c Uqcc2 Cyp7a1 Nfe2l2 Ephx1 Rps17 Slc22a18 Desi2 Iah1 Tst Rnls St3gal6 Pigu Gstt3 Fbp1
Acadl Srd5a1 Ccs Eif2s1 Acsl4 Eif5 Adh4 Ccdc126 Slc22a1 Urah Wfdc2 Samm50 C9 Map2k5 Ncoa1 Puf60 Anapc2 Lrp1 Dus1l Ivd Upb1 Pdia5 Cpn1 SULT1C1 Gclc
Nit1 Cyp1a2 Acadvl Dio1 Fahd1 Parp16 Psmb3 Psmb10 G0s2 Cyp2e1 Pts Stac3 Ugt2b15 Stbd1 Tm4sf4 Ddc Prdx2 Mvk Itih4 Cops4 Pc Mcee Cpt1a Gsta3 Khk
Lamtor1 Ndufs7 Use1 Rps3a Psmd13 Sult2a1 C4bpb Pck1 Fads1 Psmb7 LOC120101643 Bach1 Scp2 Itm2c Vps29 Alad Fabp7 Selenof Usp3 Anapc11 Aldh3a2 Cyp2c22 Tpsb2 Gadd45gip1 Apoa1
Cth Rpl39 Ppp1ca Gc Vtn UGT1A6 Npc2 Dhrs1 Jade1 Cyp2c6 Ugp2 Abhd14b HSD3B Msrb1 Slc10a1 Cd302 Nr1h3 Rps10 Erp29 Haao Ppa1 Yju2b Enpp2 Gbe1

Set: Oxymetazoline-0.5 mg/kg in Water-Rat-Liver-0.25d
